Gene list: Cadmium Chloride-66 mg/kg in Corn Oil-Rat-Kidney-3d
Species: Rattus norvegicus
Database: Enrichr library DrugMatrix
Set type: genes differentially expressed in rat or human cells and tissues after a compound
Resource: https://ntp.niehs.nih.gov/drugmatrix/

Up-regulated or higher (303):
Aadat, Acaa2, Acadl, Acadvl, Acat1, Acsl3, Acta2, Adora3, Auh, Ahcy, Akr1b1, Akr7a3, Alcam, Ankrd13c, Anp32a, Anpep, Anxa1, Anxa5, Ap2m1, Aqp4, Araf, Arf4, Arfgap3, Arl2bp, Atp2b1,
Atp5f1c, Atp5mc1, Atp5mf, Atp6v1f, Baiap2, Bex3, Bpnt1, C13h1orf116, C1qb, C1qc, Calm2, Cand1, Canx, Capg, Ccn2, Cd74, Cdc50a, Cdh1, Cdipt, Cdv3l1, Cfl1, Chchd3, Chmp5, Chpt1, Clcnka,
Cldn3, Cldnd1, Clta, Cltc, Cnn3, Cnppd1, Col18a1, Col6a3, Cp, Cr1l, Crem, Cryab, Cs, Csrp1, Ctnnal1, Ctsh, Cubn, Cxcl11, Cyp2e1, Dab2ip, Dao, Dcn, Defb1, Dhx38, Diaph1,
Dnaja2, Dpp4, Dsp, Dstn, Dusp11, Eif4a1, Eif5, Eif5b-ps1, Emc3, Enpep, Eps8, Etf1, Ethe1, Etnk1, Ezr, Fgf9, Fhl1, Fkbp5, Fth1, Furin, Fxyd2, Fyttd1, Gbe1, Ggh, Glod5,
Gnmt, Gpc4, Gpx3, Gsta2, Gstp1, H1f0, Hadhb, Hdip1, Herpud1, Hif1a, Hmga2, Hmgb1, Hmgn1, Hnrnpk, Hopx, Hsd17b10, Hspa5, Ibsp, Id2, Ifngr1, Ifrd1, Igfbp5, Immt, Irak1, Irf2bpl,
Irf7, Isyna1, Itgb1, Itm2c, Itprid2, Ivns1abp, Jade1, Jmjd1c, Kank1, Kdelr1, Kdelr2, Khdc4, Krt7, Lamp1, Lamtor2, Laptm4b, Ldha, Ldhal1, Lgals3, Lmbrd1, LOC103690178, LOC690109, Lrp2, Lyz2, Macroh2a1,
Mfn2, Mgp, Mier1, Mif, Mrps35, Mtmr11, Mtss1, Mxd4, Myh9, Nat8f3, Ndfip1, Ndufa5, Ndufb8, Ndufs2, Ndufs6, Nedd4l, Ninj1, Nlgn2, Nme2, Nop53, Nptn, Nr1d2, Nupr1, Os9, Osbpl9,
Pck1, Pecr, Pitpnb, Plet1, Pmpca, Pnpla2, Popdc2, Ppfibp1, Ppp1r1a, Ppp2ca, Ppp2cb, Psmb4, Psmc2, Rab29, Rab6a, Rack1, Rapgef5, Rbbp7, Rbm3, Rbm39, Rbm8a, Resf1, Rfk, RGD1561181, Rhcg,
Rheb, Rida, Rnaset2, Rnf19a, Rpl10, Rpl10a, Rpl23, Rpl29, Rpl32, Rpl35a, Rps10, Rps15, Rps17, Rps19, Rps3a, Rps5, Rps6, Rps7-ps20, Rps8, Rpsa, RT1-DMb, S100a4, Sdcbp, Sdf4, Sec23b,
Selenof, Selenoh, Sephs1, Septin9, Serbp1, Slc22a12, Slc25a30, Slc38a2, Smad5, Snrpb, Snrpel1, Snx5, Sod2, Son, Sorbs1, Spag9, Spp1, Spp2, Spsb1, Sptlc1, Srrm2, Srsf11, Stat3, Stt3b, Suclg1,
Sulf2, Sult1a1, Sult1c2a, Tacr1, Tagln, Tagln2, Tceal9, Tfrc, Tgoln2, Tm9sf1, Tmed10, Tmed2, Tmed9, Tmem150a, Tmem252, Tnc, Tnfrsf12a, Tns1, Tomm20, Tpd52l1, Tpm2, Tpm4, Tpt1, Trak1, Trpm7,
Tsc22d1, Tsc22d3, Tsc22d4, Txnip, Uba2, Ube2b, Ubl3, Ugdh, Ugp2, Umod, Upp1, Uqcrc2, Uqcrh, Urod, Use1, Uty, Vdac3, Vegfa, Vim, Vps51, Wbp1l, Wdr1, Xylb, Ybx1, Ywhae,
Ywhah, Zc3h15-ps3, Zfp638

Down-regulated or lower (297):
Abcb6 Abhd14b Acsm2 Acss2 Acy1 Adi1 Agxt2 Alb Amacr Anapc15 Ankrd46 Apcs Apoa1 Apoc1 Apoo Arl6ip5 Arpc1a Arpin Aspa Atp1b1 Atp5mc2 Atp5mc3 Atp5pb Atp5po Atp6v0e2
Atp6v1a Atp6v1c1 Atrnl1 Babam2 Banf1 Bdh2 Bend5 Bkgd Bola3 Bri3 Bsg Btf3 Btg2 C13h1orf115 C18h18orf32 Calm3 Calml4 Ccdc126 Ccl2 Ccs Cd302 Cd63 Cdc42 Ces1c Churc1
Ciao2a Cisd1 Cisd3 Clp1 Clpx Cltrn Cnpy3 Coa4 Coa5 Comt Cops9 Copz1 Cotl1 Cox14 Cox7b Crtap Crym Csde1 Cstb Ctdsp1 Cth Cx3cl1 Cxcl12 Cxcl16 Cxxc5
Cycs Cyp4a8 Dcxr Ddx27 Dgkg Dhrs11 Dio1 Dmac1 Dnajc15 Dpp7 Dpyd Dram2 Dus1l Dusp7 Echs1 Eci3 Eef1b2 Ehd1 Eif4g2 Ephx2 Erp29 Esd Espn Fads1 Fahd1
Farsb Fbxo9 Fbxw5 Fcf1 Fmc1 Fmo1 Fn3k Folr1 Fos Fuca1 Fuom G0s2 G6pc1 Gadd45a Gadd45gip1 Gal Galnt11 Gatm Gc Gclc Gdi2 Glmp Glyatl2 Gprc5c Grhpr
Grpel1 Gsta3 Gstt3 Hadh Hao2 Hbs1l Hexa Hibadh Higd2a Hnmt Hoga1 Hp Hsbp1 Hspa8 Hspe1 Htra1 Iah1 Id3 Idh3g Igsf11 Isoc2b Jun Kcna2 Kgd4 Kifc1
Klk1b3 Lactb2 Lamtor1 Ldhd LOC685548 Lrpap1 Maf Manba Marcks Mbd3 Mcee Mcrip2 Mgat3 Mpc1 Mrfap1 Mrpl10 Mrpl15 Mrpl16 Mrpl18 Mrpl41 Mrps12 Mrps14 Mrps16 Mrps24 Mrps25
Mrps5 Mrps7 Msrb1 Ndrg1 Ndufaf8 Ndufb11 Ndufb5 Nedd4 Nipsnap1 Nit1 Nit2 Npc2 Nrep Nubp1 Nudt16l1 Nudt18 Odc1 Pabir1 Pah Papss1 Pbld1 Pde6d Pdzk1ip1 Pfdn1 Pfdn5
Pgam1 Pgap6 Phb2 Phpt1 Pkig Plac8 Plau Plpp2 Polr2c Ppa1 Ppp1cb Prkra Prmt2ip Prodh2 Prph Prpsap2 Psma6 Psmb3 Psph PTHR1 Pyroxd2 Rarres2 Rbis Rbpms2 Retsat
RGD1564906 Rhot1 Rmnd5a Rnf7 Rpl39 Rpl6 Samm50 Sars1 Scamp2 Scnm1 Scoc Sdhb Selenbp1 Selenop Serpina3c Sert1 Sf3b2 Slc16a1 Slc17a5 Slc22a18 Slc25a52 Slc29a3 Slc35b3 Slc3a1 Slc4a4
Slc6a18 Slc6a8 Slc7a12 Slc7a7 Slco1a1 Smagp Snrnp27 Snx3 Snx6 Sod1 Sostdc1 Sptbn1 Stmn1 Stmp1 Sult1e1 Sumo3 Sytl2 Taldo1 Tbca Tff3 Thada Thnsl2 Timm10 Timm17a Timm21
Tmem126a Tmem147 Tmem14c Tmem205 Tmem256 Tmem80 Tmlhe Tmpo Tomm22 Tprg1l Trappc1 Tst Tubb4b Txn1 Ube2f Ufsp2 Usp5 Vapb Vdac2 Vps29 Wdr83os Wsb2
